# Volasertib_NCI-H460

Organism: Homo sapiens
Source: Harmonizome dataset Tahoe Therapeutics Tahoe 100M Perturbation Atlas
Set type: drug perturbation
Association: gene-drug perturbation associations by differential expression of gene following drug perturbation
Measurement: gene expression by RNA-seq

Volasertib perturbation in NCI-H460 cell line (Tahoe Therapeutics)

Increased expression (100):
CD55 GBE1 ABL2 EFNA5 CDH11 PDE10A PITPNC1 PDE4D NAMPT PSD3 PDLIM5 GRAMD1B EEF2 GDA HERC4 KYNU FNDC3A EZR MYOF ATP2B1 PM20D1 ELL2 AGAP1 EXT1 CD44
SMAD2 SH3KBP1 CXCL8 TRIO ARIH1 FNIP1 HSPD1 IMMP2L FMNL2 SAMD4A MCL1 CD109 LRRFIP1 SRGAP1 COL8A1 ZSWIM6 DYNC1H1 ZEB2 B2M HSPA8 LDHA IGFBP3 AGTPBP1 PRKN CHD1
DGKD SLC2A13 SMOC1 JMJD1C AKAP13 RAB7A HSP90AB1 TGFBR1 PTPRM DCBLD2 SPTBN1 OSMR CDH13 P3H2 ZC3HAV1 RABGAP1L ABLIM1 ANXA2 RAPH1 FAM107B NCAM1 NPM1 ENO1 GPHN PYGL
SQSTM1 TMTC2 DOCK5 NFX1 ESYT2 SLC44A1 LAMC1 EIF3A EPB41L3 IQGAP1 LRPPRC ANTXR1 CANX COL4A5 CRIM1 ASH1L RASSF8 OXSR1 CREB5 USP34 BASP1 ERC1 NPAS2 IGF1R PLCB1

Decreased expression (100):
- NALF1 (NALCN channel auxiliary factor 1)
- FTL (ferritin light chain)
- PDE3A (phosphodiesterase 3A)
- FN1 (fibronectin 1)
- PTMA (prothymosin alpha)
- RPL9 (ribosomal protein L9)
- RPL37A (ribosomal protein L37a)
- TMSB10 (thymosin beta 10)
- NEK7 (NIMA related kinase 7)
- SLC38A2 (solute carrier family 38 member 2)
- RBMS3 (RNA binding motif single stranded interacting protein 3)
- TFPI (tissue factor pathway inhibitor)
- SEMA3A (semaphorin 3A)
- LAMA5 (laminin subunit alpha 5)
- WSB1 (WD repeat and SOCS box containing 1)
- RPLP2 (ribosomal protein lateral stalk subunit P2)
- KDM6A (lysine demethylase 6A)
- MDM2 (MDM2 proto-oncogene)
- RPS3 (ribosomal protein S3)
- TPT1 (tumor protein, translationally-controlled 1)
- SLF1 (SMC5/6 complex localization factor 1)
- RPS29 (ribosomal protein S29)
- RPS13 (ribosomal protein S13)
- PTPN12 (protein tyrosine phosphatase non-receptor type 12)
- RICTOR (RPTOR independent companion of MTOR complex 2)
- HNRNPH1 (heterogeneous nuclear ribonucleoprotein H1)
- OGA (O-GlcNAcase)
- CTSC (cathepsin C)
- NUCKS1 (nuclear casein kinase and cyclin dependent kinase substrate 1)
- PNISR (PNN interacting serine and arginine rich protein)
- GNAS (GNAS complex locus)
- RPL31 (ribosomal protein L31)
- TBXT (T-box transcription factor T)
- NCKAP5 (NCK associated protein 5)
- TM4SF1 (transmembrane 4 L six family member 1)
- RPL35A (ribosomal protein L35a)
- ATP5F1E (ATP synthase F1 subunit epsilon)
- RPL13A (ribosomal protein L13a)
- SLC25A5 (solute carrier family 25 member 5)
- NEDD1 (NEDD1 gamma-tubulin ring complex targeting factor)
- ZMYM2 (zinc finger MYM-type containing 2)
- CYP1B1 (cytochrome P450 family 1 subfamily B member 1)
- PRDX1 (peroxiredoxin 1)
- UGCG (UDP-glucose ceramide glucosyltransferase)
- LIN7A (lin-7 cell polarity scaffold A)
- NDRG1 (N-myc downstream regulated 1)
- HBP1 (HMG-box transcription factor 1)
- USP3 (ubiquitin specific peptidase 3)
- HSPA5 (heat shock protein family A (Hsp70) member 5)
- SCN3A (sodium voltage-gated channel alpha subunit 3)
- SLCO1C1 (solute carrier organic anion transporter family member 1C1)
- RBM39 (RNA binding motif protein 39)
- LYPLAL1 (lysophospholipase like 1)
- ZMYND8 (zinc finger MYND-type containing 8)
- AKR1C1 (aldo-keto reductase family 1 member C1)
- AKR1C2 (aldo-keto reductase family 1 member C2)
- PFN1 (profilin 1)
- PHIP (PHIP subunit of CUL4-Ring ligase complex)
- RPS24 (ribosomal protein S24)
- GABRE (gamma-aminobutyric acid type A receptor subunit epsilon)
- COX7B (cytochrome c oxidase subunit 7B)
- MAP4K4 (mitogen-activated protein kinase kinase kinase kinase 4)
- RPL28 (ribosomal protein L28)
- HERPUD1 (homocysteine inducible ER protein with ubiquitin like domain 1)
- NOTCH3 (notch receptor 3)
- UQCRB (ubiquinol-cytochrome c reductase binding protein)
- RPS12 (ribosomal protein S12)
- PERP (p53 apoptosis effector related to PMP22)
- TMEM165 (transmembrane protein 165)
- CXCL1 (C-X-C motif chemokine ligand 1)
- TRA2B (transformer 2 beta homolog)
- NQO1 (NAD(P)H quinone dehydrogenase 1)
- HILPDA (hypoxia inducible lipid droplet associated)
- KDM5A (lysine demethylase 5A)
- POLR2A (RNA polymerase II subunit A)
- ULK1 (unc-51 like autophagy activating kinase 1)
- PNPLA8 (patatin like domain 8, phospholipase A2)
- RBMX (RNA binding motif protein X-linked)
- RPS11 (ribosomal protein S11)
- TIMP1 (TIMP metallopeptidase inhibitor 1)
- AGR2 (anterior gradient 2, protein disulphide isomerase family member)
- GSTP1 (glutathione S-transferase pi 1)
- PDE8A (phosphodiesterase 8A)
- TOMM7 (translocase of outer mitochondrial membrane 7)
- KLHL24 (kelch like family member 24)
- NRCAM (neuronal cell adhesion molecule)
- RTN1 (reticulon 1)
- GLCCI1 (glucocorticoid induced 1)
- RPS19 (ribosomal protein S19)
- OASL (2'-5'-oligoadenylate synthetase like)
- LUC7L3 (LUC7 like 3 pre-mRNA splicing factor)
- RPS23 (ribosomal protein S23)
- RPS27A (ribosomal protein S27a)
- LASP1 (LIM and SH3 protein 1)
- FSTL4 (follistatin like 4)
- ALDH3A1 (aldehyde dehydrogenase 3 family member A1)
- RBPJ (recombination signal binding protein for immunoglobulin kappa J region)
- PTGR1 (prostaglandin reductase 1)
- RPS25 (ribosomal protein S25)
- PAN3 (poly(A) specific ribonuclease subunit PAN3)
